# AKT1 knockdown 96h HEPG2

Organism: Homo sapiens
Source: Enrichr library L1000 Kinase and GPCR Perturbations
Set type: genes differentially expressed after knockdown, knockout, mutation or overexpression of the named gene
Resource: https://clue.io/

Up-regulated or higher (300):
SLC14A2, TCP10L3, KCNJ14, UNC13A, TCL6, ASMT, OR7E19P, TBCCD1, ABHD6, GPD2, RNF2, KCNH4, ADAM20, LRRN2, AP4S1, SH2D3A, SCUBE3, RAPGEF1, CCT8L2, LPAL2, UBXN7, CCKAR, SUGCT, MAU2, IGSF9B,
NOVA2, VPS50, KLHL35, EXTL1, SLC8A2, DTNB, CEACAM21, GNAO1, EPS15L1, GJA9, KIAA0408, LOC100130331, AP3B2, TSPY1, CACNG3, KCNAB3, GPR137, CDK13, MTNR1A, OR52A1, SCRN3, CSRNP3, EPS8L1, PHF1, GABARAPL3,
CARD14, MBL1P, MYT1, ZFR2, SYT12, CSNK1G1, FOXD2, OVOL2, NEUROG1, MAGIX, TAPT1, HOXD9, ETV7, NYX, HAP1, GABRA4, TNR, NCK1, LENEP, DBT, CNOT4, FAM224A, ARMC9, MEF2D, PCDH11X,
OTOF, BACE2, MAST1, IL23A, HUNK, ORC4, SUPT7L, SYT5, CDK5R1, MAPK8IP2, SCAND2P, KLHL20, EDA, CHRNE, MAPRE3, PCDHGA1, LINC03124, AIPL1, MINK1, TRPV5, CYP2R1, GRM4, OR1F2P, PPARD, LIPF,
SEC22A, NEUROD2, ADCYAP1R1, ZNF576, TBX5, KCNG1, CFAP410, TMEM238L, HEYL, EPHA5, ARL4D, TNNI3K, DCAF13, CNGB3, KCNJ5, C8orf44, FASLG, LZTS1, GNL1, APOL5, TRAPPC10, NMT1, TBKBP1, DLX6, H2AC15,
POU6F1, RASSF8, MOB1A, ZW10, PAFAH1B1, CEMP1, L2HGDH, GNL3LP1, KIF5C, DDR1-DT, ZNF391, FABP2, YIPF4, HPCAL4, KCNQ2, MECP2, TRBV10-2, KLHL27, LOC100294145, RGSL1, EZH1, TRBC2, PHAF1, PAK1, S1PR2,
SPIN1, PSG7, SCAMP1, TACR2, DFFA, RPS15, ST3GAL5, ST8SIA3, GPR3, SCIN, ZER1, RRH, MBTPS1, ERN1, SLC22A13, NIPAL3, ITPKC, TBX2, PDE1C, CARD10, SCN2B, GDAP1L1, ROM1, FBXO38, RAD52,
OTOR, LOC100131510, GFOD2, BRSK2, LOC729164, PTK2B, CRX, DENND2D, SCAMP5, FAM182A, GRM5, STK38, ZKSCAN3, LOC145678, ZNF335, NKAIN1, PSG1, DRD4, ROCK1, POFUT2, AVPR2, RPL13, PHF24, ZNF358, GTPBP1,
AP5Z1, EFNB1, PRKCH, PCDHB1, LINC00474, CNGA1, IL36A, HYDIN, CAMKV, KRT38, KCNH1, RNF8, SIK2, BORCS8, TNFSF15, IL1B, CFAP74, TAS2R8, IKZF1, PCNX1, ZBP1, AAK1, FBXW11, KCND3, KLF17P1,
TBC1D29P, PCDHA9, SAP30BP, KMT2A, MYO3A, IFNW1, B3GALT1, OPRK1, REL, SLC1A6, PPFIA3, HDGFL3, PHC3, AKAP5, RBM34, DNM2, CACNG2, MAGEC3, TRMT9B, CLN8, DLG2, ZNF154, ZNF235, NPHP1, SNCA,
SPTBN4, GNL3L, RIMS2, CADM4, AGAP2, TPT1P8, ZBTB7A, SMU1, RBM48, SLC49A3, SEMA6C, CDKL3, PVT1, MOCS1, SCN3B, PCDH1, GNAT1, FAM182B, STX6, REEP2, MYCT1, LY6G6E, SLC5A4, ATXN8OS, SYP,
TAF6L, HINFP, CRHR1, ETV6, FEV, ATG12, ST3GAL2, GRK1, ASIC2, NF1, GNG3, DTX3, IL18BP, VPS33A, ECE2, TBX6, PDE4A, RASAL2, GH2, FAM20B, NLGN3, MYL10, NUDT7, PURG, NPAT

Down-regulated or lower (300):
KRT35, EEF1A1, ZBTB35, DNAJC9, INF2, CNDP2, PLCG1, OR11A1, ZIC4, RPS3A, RPS29, FBXO4, NME1, TRAPPC12, MTMR3, ID2B, ACSM1, DHRS7B, C2CD5, ANXA7, MAGEL2, LOC100131532, RRP1B, SEC24C, CEACAM4,
SGF29, MPIG6B, CHMP4A, SCLY, OARD1, MON2, H2AP, GTF2A1, PARN, NCKIPSD, ENTR1, MOS, ZNF410, RAB11FIP3, DOP1A, CCIN, ASB9, PSMA4, TSSK1B, LOC220077, NUP214, ZNRF4, PUS7L, SIVA1, CCT4,
CPPED1, DDX28, STUB1, PRSS1, TPGS2, COMMD4, KAT8, HOXC5, PPY2P, GALK2, KIT, MRM2, DALRD3, LAMC3, FAM13C, MAS1, LMX1B, CYLC1, DNAH2, HYAL3, BICDL1, ORC3, GCAT, COQ4, SPG21,
NPRL3, GLE1, ABCD4, TPSG1, PIN1P1, TEX13A, FAHD2A, ING2, ELP1, CCDC134, TRIM3, CR1, SNAPC5, RPL37, CDC25C, PACS2, TYMS, EXOSC7, NOX3, MAGEB1, ELK4, SNX29P2, ZNF614, GPR135, MGAT5,
LILRA1, ZNF467, ANGPT4, TEX28, HSP90AA1, AKT1, RPS6, USP7, MKRN2, SSX5, YY2, FGF16, RPS4X, SMIM2, AFF2, MPL, LOC100506571, UQCR10, BRF1, BTN1A1, GUCA1B, TTLL5, SLC22A14, SAP30, PSMB5,
N4BP2L2-IT2, CAMK2G, GIPR, TCF3, RPLP0, MRTFA, IFNA1, PFKFB4, PAPOLA, CDKN2D, PPCDC, RPUSD2, PAGR1, RPL41, OSGIN2, FSHR, CHRNB3, DCAF1, RPS18, RAB3D, NF2, MYO7B, TUB, RPN1, COQ7,
GUCY2F, ZBTB14, MCMBP, CFAP44, ICE2, VTI1B, USO1, NECTIN1, SERGEF, FAM90A1, TOP3A, MTHFR, ZNF460, CNTN6, RWDD2A, CAPN11, BRD8, LILRB5, TSKS, NSL1, LGALS1, GOLGA5, THTPA, CLN6, PLCB2,
RPL7A, IZUMO4, RREB1, MAGEC2, KMT2D, SLF2, LRRC3, THAP9, FAM76A, GP5, PITPNM3, ZC3H14, GFER, VIPR2, NCLN, CZIB, TSR3, ZNF839, DIAPH2-AS1, MARK3, BCCIP, PIWIL1, E2F1, ZMAT5, UBE2I,
EXOC3, BLVRA, OGG1, PLA2G2E, ASIC4, HPSE2, SEMA7A, MRPS16, LIMD1, KCNK13, CCS, SIGLEC1, LOC100287483, ETFB, NRG1, IMPDH1, VDAC1, ABCC9, HNRNPU, JAK3, ADRA1B, AVPR1A, DGKQ, CLDN9, SETD2,
CHRD, CAPN10, SURF2, KSR1, TNFRSF8, PAX7, BTG4, RSU1, SNTG2, OR7A17, CRHR2, CCNK, KIAA0586, OXA1L, RPL30, SNW1, LOC440792, SLC66A3, CRY2, XYLB, EEF1G, LRAT, HNF1A, SIL1, LMTK2,
NDUFAF5, PDX1, PADI4, RPL6, CENPS, C1orf35, TRMO, RANGAP1, PPIA, NUDT18, PLK4, PEX13, PPM1G, ITPK1, CELA3A, PDE6G, DUSP3, GDF15, PPP3CB, MKRN3, PHF7, INPP5J, KHNYN, ABCB8, GLRA1,
ACIN1, COG4, PATZ1, MAGEB4, MTIF2, ICMT, YLPM1, PCDHGA9, BTBD7, PRDM5, NEUROG3, LCAT, P2RX3, ADAMTS20, NUBP1, ACTR1B, GRM2, PGAP2, NOL12, GDNF, PLOD3, CINP, PRAMEF12, CBX8, TARBP2
